# Panobinostat_COLO 205

Organism: Homo sapiens
Source: Harmonizome dataset Tahoe Therapeutics Tahoe 100M Perturbation Atlas
Set type: drug perturbation
Association: gene-drug perturbation associations by differential expression of gene following drug perturbation
Measurement: gene expression by RNA-seq

Panobinostat perturbation in COLO 205 cell line (Tahoe Therapeutics)

Increased expression (100):
- PCCA (propionyl-CoA carboxylase subunit alpha)
- USP49 (ubiquitin specific peptidase 49)
- SNX29 (sorting nexin 29)
- UGGT2 (UDP-glucose glycoprotein glucosyltransferase 2)
- SBF2 (SET binding factor 2)
- VWA8 (von Willebrand factor A domain containing 8)
- PACSIN2 (protein kinase C and casein kinase substrate in neurons 2)
- PPARGC1A (PPARG coactivator 1 alpha)
- TRAPPC9 (trafficking protein particle complex subunit 9)
- ZDHHC20 (zDHHC palmitoyltransferase 20)
- CDK8 (cyclin dependent kinase 8)
- SPATA13 (spermatogenesis associated 13)
- ARHGAP9 (Rho GTPase activating protein 9)
- SKIC3 (SKI3 subunit of superkiller complex)
- AFF1 (ALF transcription elongation factor 1)
- SMYD3 (SET and MYND domain containing 3)
- TRERF1 (transcriptional regulating factor 1)
- XPR1 (xenotropic and polytropic retrovirus receptor 1)
- UBR2 (ubiquitin protein ligase E3 component n-recognin 2)
- HERC1 (HECT and RLD domain containing E3 ubiquitin protein ligase family member 1)
- LRRC1 (leucine rich repeat containing 1)
- UBR4 (ubiquitin protein ligase E3 component n-recognin 4)
- PCNX2 (pecanex 2)
- BBS9 (Bardet-Biedl syndrome 9)
- MBOAT2 (membrane bound glycerophospholipid O-acyltransferase 2)
- PTPN1 (protein tyrosine phosphatase non-receptor type 1)
- PTEN (phosphatase and tensin homolog)
- MBNL2 (muscleblind like splicing regulator 2)
- CPEB4 (cytoplasmic polyadenylation element binding protein 4)
- TASP1 (taspase 1)
- FARP2 (FERM, ARH/RhoGEF and pleckstrin domain protein 2)
- PIK3C2A (phosphatidylinositol-4-phosphate 3-kinase catalytic subunit type 2 alpha)
- ARHGAP26 (Rho GTPase activating protein 26)
- FLNB (filamin B)
- MYH9 (myosin heavy chain 9)
- ARGLU1 (arginine and glutamate rich 1)
- AOPEP (aminopeptidase O (putative))
- NKTR (natural killer cell triggering receptor)
- AAK1 (AP2 associated kinase 1)
- RNF149 (ring finger protein 149)
- NCOA3 (nuclear receptor coactivator 3)
- RALGAPA2 (Ral GTPase activating protein catalytic subunit alpha 2)
- CORO1C (coronin 1C)
- ACSL3 (acyl-CoA synthetase long chain family member 3)
- CLEC16A (C-type lectin domain containing 16A)
- MACROD2 (mono-ADP ribosylhydrolase 2)
- SKAP2 (src kinase associated phosphoprotein 2)
- ADARB1 (adenosine deaminase RNA specific B1)
- TTBK2 (tau tubulin kinase 2)
- EXOC6B (exocyst complex component 6B)
- FAF1 (Fas associated factor 1)
- ADD3 (adducin 3)
- ZMYM2 (zinc finger MYM-type containing 2)
- TUFT1 (tuftelin 1)
- SLC6A4 (solute carrier family 6 member 4)
- VPS53 (VPS53 subunit of GARP complex)
- UACA (uveal autoantigen with coiled-coil domains and ankyrin repeats)
- DIAPH3 (diaphanous related formin 3)
- GOLM2 (golgi membrane protein 2)
- ADAMTS17 (ADAM metallopeptidase with thrombospondin type 1 motif 17)
- ACAP2 (ArfGAP with coiled-coil, ankyrin repeat and PH domains 2)
- AFDN (afadin, adherens junction formation factor)
- AGTPBP1 (ATP/GTP binding carboxypeptidase 1)
- ABCD3 (ATP binding cassette subfamily D member 3)
- ELF3 (E74 like ETS transcription factor 3)
- CCDC14 (coiled-coil domain containing 14)
- ASPM (assembly factor for spindle microtubules)
- ZFAND6 (zinc finger AN1-type containing 6)
- RERE (arginine-glutamic acid dipeptide repeats)
- WDR70 (WD repeat domain 70)
- TBPL1 (TATA-box binding protein like 1)
- HIF1A (hypoxia inducible factor 1 subunit alpha)
- VPS8 (VPS8 subunit of CORVET complex)
- PDK3 (pyruvate dehydrogenase kinase 3)
- EHMT1 (euchromatic histone lysine methyltransferase 1)
- SRPK2 (SRSF protein kinase 2)
- HYCC2 (hyccin PI4KA lipid kinase complex subunit 2)
- GPHN (gephyrin)
- FRMD5 (FERM domain containing 5)
- RIC1 (RIC1 partner of RAB6A GEF complex)
- SIMC1 (SUMO interacting motifs containing 1)
- ITFG1 (integrin alpha FG-GAP repeat containing 1)
- TMEM245 (transmembrane protein 245)
- SSBP3 (single stranded DNA binding protein 3)
- TOR1AIP2 (torsin 1A interacting protein 2)
- TTC3 (tetratricopeptide repeat domain 3)
- MAPK8 (mitogen-activated protein kinase 8)
- GLCE (glucuronic acid epimerase)
- AHI1 (Abelson helper integration site 1)
- SLC23A1 (solute carrier family 23 member 1)
- ABTB2 (ankyrin repeat and BTB domain containing 2)
- LRP6 (LDL receptor related protein 6)
- HIVEP3 (HIVEP zinc finger 3)
- UNC13B (unc-13 homolog B)
- LUC7L3 (LUC7 like 3 pre-mRNA splicing factor)
- OLA1 (Obg like ATPase 1)
- SUN1 (Sad1 and UNC84 domain containing 1)
- CBFA2T2 (CBFA2/RUNX1 partner transcriptional co-repressor 2)
- EVI5 (ecotropic viral integration site 5)
- BCAS3 (BCAS3 microtubule associated cell migration factor)

Decreased expression (100):
HSP90B1, EPSTI1, HSPA5, B2M, LMO7, GAPDH, TPT1, ANXA2, EGR1, DNAJC15, CYP3A5, RNF213, SYNE2, INTS6, MX1, GCLC, LCN2, HSP90AA1, STS, PARP14, STAT1, PKM, IFI6, ZMYND8, LYZ,
N4BP2L2, LOC112694756, SP100, MX2, ERBIN, RIGI, FNDC3B, PERP, ACTG1, UBC, HCN1, NFAT5, PTMA, C6orf132, CALR, RAB7A, RPL23, DDX60, EGLN3, ITGA6, NDRG1, MT2A, MACC1, HLA-B, PABPC1,
ASPH, NPSR1, LAMA4, ENO1, EIF2AK2, APLP2, P4HB, PLSCR1, PRKCA, SNTB1, TSC22D1, PLSCR2, AREG, JUN, RPL19, RPLP1, EZR, EXT1, IFI27, XAF1, SLC12A2, GMDS, CTNNA1, YWHAB, ERO1A,
LPP, RPS6, RPL35A, IFIT3, MSI2, HLA-E, MCL1, IGFBP3, CATSPERB, FTL, PGK1, LOC102724023, RPL34, VMP1, LDHA, TM4SF1, PARP4, TM4SF19, RPL11, EIF1, RPS8, PLA2G2A, ELOF1, MAML2, TRIO
